Gene list: CPC007 A549 6H-BRD-A80536908-10.0
Species: Homo sapiens
Database: Enrichr library LINCS L1000 Chem Pert
Set type: genes differentially expressed after treatment with a drug or compound
Resource: https://clue.io/

Up-regulated or higher (29):
OLFML2B, ACKR4, AKAP1, HES1, CYLD, DRD1, ACSBG1, RASGRF1, CCNF, IL12A, ASPH, RNF34, SPICE1, KIF20A, HTR5A, CARD10, LTB, PLK1, COL14A1, TNFRSF11B, SYTL2, CRBN, KLK10, GOLPH3, AK5,
KDM4B, ARHGAP25, CHN2, GRM5

Down-regulated or lower (21):
AGL, ASB4, ATP6V1C1, CCKBR, CDC14B, CNTFR, DPT, DSP, ELK4, ENPP1, EPB41L1, ERAP1, IFT122, MAPKBP1, PAGR1, PEG3, WASHC3, ZNF783, ZNF79, ZNHIT2, ZNHIT6
